Set: CPC004 VCAP 24H-teniposide-10.0
Species: Homo sapiens
Database: Enrichr library LINCS L1000 Chem Pert
Set type: genes differentially expressed after treatment with a drug or compound
Resource: https://clue.io/

Up-regulated or higher (115):
- AASS (aminoadipate-semialdehyde synthase)
- ABCF2 (ATP binding cassette subfamily F member 2)
- ACAA2 (acetyl-CoA acyltransferase 2)
- ACOX1 (acyl-CoA oxidase 1)
- ADAR (adenosine deaminase RNA specific)
- ADCYAP1 (adenylate cyclase activating polypeptide 1)
- AHCYL2 (adenosylhomocysteinase like 2)
- AK1 (adenylate kinase 1)
- ALDH1L1 (aldehyde dehydrogenase 1 family member L1)
- ALDH2 (aldehyde dehydrogenase 2 family member)
- ALG12 (ALG12 alpha-1,6-mannosyltransferase)
- ALOX5AP (arachidonate 5-lipoxygenase activating protein)
- ANP32A (acidic nuclear phosphoprotein 32 family member A)
- APOE (apolipoprotein E)
- APOOL (apolipoprotein O like)
- ARHGAP33 (Rho GTPase activating protein 33)
- ARHGAP35 (Rho GTPase activating protein 35)
- ATAD2 (ATPase family AAA domain containing 2)
- ATG10 (autophagy related 10)
- ATP13A1 (ATPase 13A1)
- ATP2A3 (ATPase sarcoplasmic/endoplasmic reticulum Ca2+ transporting 3)
- ATP6V0E1 (ATPase H+ transporting V0 subunit e1)
- ATXN2L (ataxin 2 like)
- AURKA (aurora kinase A)
- B9D2 (B9 domain containing 2)
- C11orf71 (chromosome 11 open reading frame 71)
- CACNA1D (calcium voltage-gated channel subunit alpha1 D)
- CACNA1I (calcium voltage-gated channel subunit alpha1 I)
- CACNB2 (calcium voltage-gated channel auxiliary subunit beta 2)
- CAMK2B (calcium/calmodulin dependent protein kinase II beta)
- CAPN10 (calpain 10)
- CCDC59 (coiled-coil domain containing 59)
- CCKAR (cholecystokinin A receptor)
- CCNA2 (cyclin A2)
- CDC14A (cell division cycle 14A)
- CERS4 (ceramide synthase 4)
- CETN1 (centrin 1)
- CFH (complement factor H)
- CHD8 (chromodomain helicase DNA binding protein 8)
- CLEC16A (C-type lectin domain containing 16A)
- CLEC4A (C-type lectin domain family 4 member A)
- CNKSR1 (connector enhancer of kinase suppressor of Ras 1)
- CNOT1 (CCR4-NOT transcription complex subunit 1)
- COPZ1 (coat protein complex I subunit zeta 1)
- CTNNA1 (catenin alpha 1)
- DCAF11 (DDB1 and CUL4 associated factor 11)
- DDB1 (damage specific DNA binding protein 1)
- DDX31 (DEAD-box helicase 31)
- DGCR6L (DiGeorge syndrome critical region gene 6 like)
- DICER1 (dicer 1, ribonuclease III)
- DLEC1 (DLEC1 cilia and flagella associated protein)
- DNAJC6 (DnaJ heat shock protein family (Hsp40) member C6)
- DOCK6 (dedicator of cytokinesis 6)
- DPM2 (dolichyl-phosphate mannosyltransferase subunit 2, regulatory)
- DPYSL3 (dihydropyrimidinase like 3)
- DYNC1LI1 (dynein cytoplasmic 1 light intermediate chain 1)
- E2F3 (E2F transcription factor 3)
- EDEM3 (ER degradation enhancing alpha-mannosidase like protein 3)
- EI24 (EI24 autophagy associated transmembrane protein)
- ENSA (endosulfine alpha)
- FOXC2 (forkhead box C2)
- GART (phosphoribosylglycinamide formyltransferase, phosphoribosylglycinamide synthetase, phosphoribosylaminoimidazole synthetase)
- GDF10 (growth differentiation factor 10)
- GFAP (glial fibrillary acidic protein)
- GTF2F1 (general transcription factor IIF subunit 1)
- HCCS (holocytochrome c synthase)
- HEMK1 (HemK methyltransferase 1, mitochondrial release factors N(5)-glutamine)
- HEXB (hexosaminidase subunit beta)
- HIC2 (HIC ZBTB transcriptional repressor 2)
- HNF4G (hepatocyte nuclear factor 4 gamma)
- HTR5A (5-hydroxytryptamine receptor 5A)
- IGHM (immunoglobulin heavy constant mu)
- IPO9 (importin 9)
- ITGB5 (integrin subunit beta 5)
- JMJD7 (jumonji domain containing 7)
- KANSL2 (KAT8 regulatory NSL complex subunit 2)
- LEPR (leptin receptor)
- LOXL2 (lysyl oxidase like 2)
- LPCAT4 (lysophosphatidylcholine acyltransferase 4)
- LSM14A (LSM14A mRNA processing body assembly factor)
- MLN (motilin)
- MRPS16 (mitochondrial ribosomal protein S16)
- NARS1 (asparaginyl-tRNA synthetase 1)
- NEU2 (neuraminidase 2)
- NOC2L (NOC2 like nucleolar associated transcriptional repressor)
- NOP14-AS1 (NOP14 antisense RNA 1)
- NPR2 (natriuretic peptide receptor 2)
- NPY (neuropeptide Y)
- NRSN2 (neurensin 2)
- NRTN (neurturin)
- OAS1 (2'-5'-oligoadenylate synthetase 1)
- PAX8 (paired box 8)
- PGM5 (phosphoglucomutase 5)
- PKP3 (plakophilin 3)
- PLPBP (pyridoxal phosphate binding protein)
- PPIL2 (peptidylprolyl isomerase like 2)
- PPP1R14B (protein phosphatase 1 regulatory inhibitor subunit 14B)
- PRCP (prolylcarboxypeptidase)
- PRKX (protein kinase cAMP-dependent X-linked catalytic subunit)
- PTGDR (prostaglandin D2 receptor)
- PTPN21 (protein tyrosine phosphatase non-receptor type 21)
- QKI (QKI, KH domain containing RNA binding)
- RABL6 (RAB, member RAS oncogene family like 6)
- RNMT (RNA guanine-7 methyltransferase)
- RPAP1 (RNA polymerase II associated protein 1)
- RPL18 (ribosomal protein L18)
- SLC30A10 (solute carrier family 30 member 10)
- SPACA9 (sperm acrosome associated 9)
- TAX1BP1 (Tax1 binding protein 1)
- TCF12 (transcription factor 12)
- TM4SF1 (transmembrane 4 L six family member 1)
- TMEM97 (transmembrane protein 97)
- TNFRSF11B (TNF receptor superfamily member 11b)
- UBQLN2 (ubiquilin 2)
- XK (X-linked Kx blood group antigen, Kell and VPS13A binding protein)

Down-regulated or lower (109):
- TXNDC9 (thioredoxin domain containing 9)
- ZNF862 (zinc finger protein 862)
- ZNF839 (zinc finger protein 839)
- EED (embryonic ectoderm development)
- PRKACA (protein kinase cAMP-activated catalytic subunit alpha)
- ACSL5 (acyl-CoA synthetase long chain family member 5)
- BAD (BCL2 associated agonist of cell death)
- SENP6 (SUMO specific peptidase 6)
- ATG2B (autophagy related 2B)
- CTTN (cortactin)
- ICA1 (islet cell autoantigen 1)
- CCT5 (chaperonin containing TCP1 subunit 5)
- UBE3B (ubiquitin protein ligase E3B)
- ACTB (actin beta)
- FCMR (Fc mu receptor)
- NIBAN1 (niban apoptosis regulator 1)
- AKAP9 (A-kinase anchoring protein 9)
- ATP6V0A2 (ATPase H+ transporting V0 subunit a2)
- PLPP1 (phospholipid phosphatase 1)
- TIMM17B (translocase of inner mitochondrial membrane 17B)
- OXCT1 (3-oxoacid CoA-transferase 1)
- ESS2 (ess-2 spliceosome associated protein)
- CYB561D2 (cytochrome b561 family member D2)
- POLR1HASP (POLR1H antisense, pseudogene)
- ADO (2-aminoethanethiol dioxygenase)
- EFCAB14 (EF-hand calcium binding domain 14)
- ZSCAN12 (zinc finger and SCAN domain containing 12)
- FBN1 (fibrillin 1)
- EIF1 (eukaryotic translation initiation factor 1)
- CDS1 (CDP-diacylglycerol synthase 1)
- MOG (myelin oligodendrocyte glycoprotein)
- AMH (anti-Mullerian hormone)
- ERG28 (ergosterol biosynthesis 28 homolog)
- MACF1 (microtubule actin crosslinking factor 1)
- COPB2 (coat protein complex I subunit beta 2)
- EHBP1 (EH domain binding protein 1)
- BMP1 (bone morphogenetic protein 1)
- CCNH (cyclin H)
- CNPY2 (canopy FGF signaling regulator 2)
- ZSCAN16 (zinc finger and SCAN domain containing 16)
- BATF (basic leucine zipper ATF-like transcription factor)
- ATP2B4 (ATPase plasma membrane Ca2+ transporting 4)
- NUP210 (nucleoporin 210)
- CYP1A1 (cytochrome P450 family 1 subfamily A member 1)
- HGF (hepatocyte growth factor)
- JADE2 (jade family PHD finger 2)
- RMDN3 (regulator of microtubule dynamics 3)
- CLK4 (CDC like kinase 4)
- ADPRM (ADP-ribose/CDP-alcohol diphosphatase, manganese dependent)
- ZP2 (zona pellucida glycoprotein 2)
- PIK3R3 (phosphoinositide-3-kinase regulatory subunit 3)
- CR2 (complement C3d receptor 2)
- CAPN2 (calpain 2)
- EXOC7 (exocyst complex component 7)
- CDHR1 (cadherin related family member 1)
- GOLPH3L (golgi phosphoprotein 3 like)
- ASIC3 (acid sensing ion channel subunit 3)
- TENT4A (terminal nucleotidyltransferase 4A)
- IARS2 (isoleucyl-tRNA synthetase 2, mitochondrial)
- ZYX (zyxin)
- SMNDC1 (survival motor neuron domain containing 1)
- COL6A1 (collagen type VI alpha 1 chain)
- SPTAN1 (spectrin alpha, non-erythrocytic 1)
- DOK1 (docking protein 1)
- GNB5 (G protein subunit beta 5)
- CPNE1 (copine 1)
- PLCB3 (phospholipase C beta 3)
- P2RY13 (purinergic receptor P2Y13)
- ADGRE3 (adhesion G protein-coupled receptor E3)
- ZZEF1 (zinc finger ZZ-type and EF-hand domain containing 1)
- CAMKK2 (calcium/calmodulin dependent protein kinase kinase 2)
- SLC35F2 (solute carrier family 35 member F2)
- ME2 (malic enzyme 2)
- HAUS6 (HAUS augmin like complex subunit 6)
- INTS3 (integrator complex subunit 3)
- GNA11 (G protein subunit alpha 11)
- ACTR5 (actin related protein 5)
- SCAND1 (SCAN domain containing 1)
- CETN3 (centrin 3)
- ZC2HC1C (zinc finger C2HC-type containing 1C)
- TBP (TATA-box binding protein)
- EML3 (EMAP like 3)
- NRG1 (neuregulin 1)
- DOT1L (DOT1 like histone lysine methyltransferase)
- DNAJB5 (DnaJ heat shock protein family (Hsp40) member B5)
- NAXD (NAD(P)HX dehydratase)
- GPR161 (G protein-coupled receptor 161)
- ZNF84 (zinc finger protein 84)
- ZMYM2 (zinc finger MYM-type containing 2)
- CCNP (cyclin P)
- ZNHIT1 (zinc finger HIT-type containing 1)
- KCNJ13 (potassium inwardly rectifying channel subfamily J member 13)
- CD14 (CD14 molecule)
- CDC25A (cell division cycle 25A)
- KARS1 (lysyl-tRNA synthetase 1)
- DKC1 (dyskerin pseudouridine synthase 1)
- CHCHD7 (coiled-coil-helix-coiled-coil-helix domain containing 7)
- BAZ2A (bromodomain adjacent to zinc finger domain 2A)
- DNAJC9 (DnaJ heat shock protein family (Hsp40) member C9)
- CACYBP (calcyclin binding protein)
- TARBP1 (tRNA guanosine 2 -O-methyltransferase TARBP1)
- RFX5 (regulatory factor X5)
- WASHC5 (WASH complex subunit 5)
- CROCC (ciliary rootlet coiled-coil, rootletin)
- PPARD (peroxisome proliferator activated receptor delta)
- FKBP4 (FKBP prolyl isomerase 4)
- FN3K (fructosamine 3 kinase)
- KDM5A (lysine demethylase 5A)
- TMEM242 (transmembrane protein 242)
